Perturbed factor: RUNX1 (DataSet_01_314)
Species: Homo sapiens
Database: KnockTF
Method: differential expression after knockdown or knockout of a transcription factor or cofactor; direction is not given

Most changed genes, in the source's order (500):
ANKRD1, CDH1, PKIB, CRYZ, TGFB2, PIM2, ADAMTS5, TNC, MFAP5, PCDHA11, EMP1, ANXA1, AFF2, STMN2, NRK, AASS, GCNT4, ZNF829, ESRP1, GREM1, GLIPR1, ADGRL4, LOC650368, EDN1, NOX4,
NAV3, ALPK2, ANOS1, CAT, PTHLH, PLK2, RNF152, KLF8, ZNF732, INA, MOSPD1, PABPC4L, MAGEH1, LOX, MYOF, IGFBP7, THBS1, CDKN2B, ENC1, PDK3, PCDHGA10, PCDH19, SLC16A2, COL11A1, ZNF880,
ADAMTS9, IDS, MCCC2, ANGPT2, EFNB2, ADAMTS1, NQO1, PARVA, MAMDC2, LOC339535, CUZD1, UTP14A, MORF4L2, VSIG1, CA11, FRMD6, TSPYL5, SLC7A8, TERF1, SORL1, PAPPA, ITGA2, CA3, CDH6, GALNT3,
CRIPTO, ZFP28, DACH1, ZNF253, H4C6, TYW3, RBMX2, CDH3, FLRT2, CAV1, ALCAM, PRSS23, UGT3A2, CXCL14, RHOB, TRPC4, CCDC50, ELK3, NEFL, CCN2, IDO1, POLA1, FEZF1, COL12A1, PEA15,
CAMK2D, NT5E, ARID5B, NLGN4X, APOO, MYOCD, ZNF667, KCND2, ZNF107, SEMA3C, PTPRZ1, EPCAM, FABP5, THUMPD3, STAG2, SCG3, SERPINE1, LOC654342, SMYD2, MIR21, CALB2, ARSJ, SLFN5, SCNN1A, CCND1,
FN1, TMSB4X, RIF1, ANXA2, GPC3, ZNF850, SPINT1, ME1, LCP1, TLR4, SMPDL3B, ALX1, ZIC2, BST2, ADGRG6, PCDH17, OR5P2, DHCR7, LRIG1, RND3, TCEAL9, TMEM47, MALT1, NETO1, ATP1B2,
SNORD59A, RNY4, POSTN, PRSS8, CD44, AACSP1, PRTFDC1, IRS1, PDE1C, ADAM19, ELF4, KLF7, H1-3, DAB2, LAYN, NFE2L3, TRIM4, MIR2054, MOSPD2, DKK2, AIFM1, TFPI, SPP1, OFD1, PJA1,
ANXA2P1, ZNF717, EIF2S3, NPPB, CLDN7, ERBB2, HBEGF, FRAS1, NNAT, KCNJ2, KLHL15, HNMT, ZNF135, GARIN1B, PALLD, GPR176, FGFBP3, PRDX4, FOXD1, NOG, UBE2J1, EPHX3, TAGLN2, JAG1, SFTA1P,
MAP7, GADD45B, MFGE8, GDPD2, CCNL2, RBMS2, TFPI2, IFFO2, SHC3, COL5A2, PCYT1B, COL8A1, SLC43A1, VWDE, SNORD111, SMURF2, MAP7D3, ZNF772, GLDC, TANC2, SLC6A8, ID1, TMT1B, NEDD4, DMRTA1,
LOC283299, PDGFC, NRCAM, EGR1, FBN2, ZFHX3, MICAL2, SFRP1, HSD17B7P2, VGLL3, EPS8, CBFB, NTS, PHLDB2, DDA1, S100A11, CAVIN1, F2RL2, AHR, ALKBH3, CXCL6, GASK1B, RAB31, GRHL2, MBNL2,
ZEB1, MYL9, KLF5, ESRG, UBASH3B, GBE1, MPV17L, CRIM1, CCN1, MIR642B, DOCK10, ZNF585B, ETS1, CITED2, ZNF512, PCDH7, TCEAL1, EXOC8, FBN1, EIF4A1, NEK9, ZNF506, RARRES2, OSBPL6, ATP1A3,
ARHGAP10, MIR424, GRID2, ZNF585A, ANTXR2, TSTD1, ASTE1, DUSP10, MACROH2A2, LARGE2, LIX1, DNMT3B, NMU, ENPP1, DDAH1, TTC29, TRAPPC2, SEMA6D, SLC6A10P, PWWP3B, BTBD10, OSTF1, ERBB3, RBM24, ANXA3,
TMSB10, MARVELD2, DYNC2H1, NOP10, MMP10, TSPAN6, EOLA2, FLRT3, ZNF595, SBDS, MIR302B, ITGAV, PABIR2, LPCAT3, MID2, MIR503, FSIP2, IFI6, XIAP, PLAUR, CTSK, RGL1, ZNF559, FHDC1, MIR1180,
TFAP2C, SLC44A1, ZNF680, KIT, TFE3, MIR520E, NETO2, TMEM88, SLC25A24, ZNF572, BNC1, KDR, COL1A2, FZD5, EIF2B2, NHSL1, ST6GAL1, MCTP1, MBNL1, ATP1A2, SNORA37, SNORA68, SNRPD3, BLZF1, NRP1,
FAM114A1, CXCR4, SIPA1L2, MBD2, RHOJ, NLGN3, CDH13, SNORD12, FHIP1A, ALG1L1P, ASXL3, GREB1L, PSMD2, DGKK, ANO4, FLNC, ZNF702P, VIM, DACT1, CAVIN3, HSD17B7, EPHA7, ACTA1, TMEM132B, TNFRSF11A,
PDE10A, SLC44A2, GNG12, MYL12A, GSTO1, LOC645166, BCORL1, BHLHE40, ACTC1, ANP32B, FLT1, SYT11, CTSV, SCARNA10, SNORD111B, ZDHHC9, FAR2P1, ADGRV1, REXO2, CDK6, HSPA1A, ARHGEF6, TGFB1I1, SLC27A2, LOC145783,
UBL3, PLXDC2, SNAI2, SMS, PPT1, RAP2B, ID4, MT1H, SYTL2, NUAK1, GATA3, TLR6, MIR577, ALG1, FLVCR1, REC8, CRNDE, TNFAIP1, FAT4, COTL1, RHOBTB1, LOC100190986, INHBA, MIR3162, CPNE8,
ECHDC3, SVIL, CRYBG1, CALD1, SLC7A11, LOC100129034, TIMP3, MIR3687, SH3RF2, SNORD64, MIR563, FZD7, MIR3679, PM20D2, CKS2, MIR548H4, KCNK5, S100A10, SNORD58C, ANXA6, INSR, F13A1, NEDD9, CALHM5, DNASE2,
RECQL, OCLN, LGI1, ADAM9, PARM1, SNORA71B, UNC5D, CAPN2, ARHGAP18, DIO2, RPP30, CACNA2D2, PHC1, PMP22, KPNA4, MIR3671, SNORD12B, AKR1E2, CDH2, SLFN13, CXCL5, ACTG2, ADAMTS19, MT2A, IER3,
FERMT2, MOCS2, ABTB3, TPM2, GOPC, LAMB1, GALNT12, NES, ARL2BP, MIR622, RHOU, HERPUD1, TXNRD1, MAP1A, KLF6, ID3, TCN2, H2AC4, TM7SF2, MIR604, RP2, PRKCA, ACTA2, BAZ1A, UGP2
